Organism: Homo sapiens
Source: Harmonizome dataset Tahoe Therapeutics Tahoe 100M Perturbation Atlas
Set type: drug perturbation
Association: gene-drug perturbation associations by differential expression of gene following drug perturbation
Measurement: gene expression by RNA-seq

Increased expression (100):
EZR SLC2A3 ROBO2 NAV2 HSP90AA1 ESYT2 ITGA6 AKAP12 PCBP2 HSP90AB1 GBE1 ASPH ANLN PPFIBP1 ANXA2 SDK1 HNRNPU FLNB USP34 EMP1 TEAD1 TOP2A ETNK1 SLC2A1 MGAT5
ZNF292 BIRC6 YWHAZ ANO1 MACF1 JMJD1C DIAPH3 UBA6 CTNNA1 ARF4 RBM39 DCBLD2 P4HA1 EEF1A1 PDGFA MED13 SBF2 SLC5A3 FRMD5 NF1 PABPC1 MSN LRBA ATXN1 COG5
LRCH1 TRIO ARHGEF12 RUNX1 SNX9 TBL1XR1 AGAP1 KDM6A KMT2E PIBF1 CCNL1 FNIP1 ZBTB20 TNIK AKAP13 DLG1 MBNL1 VMP1 KMT2C PTBP3 KRT8 RTN4 SRPK2 IGF2BP2 NFAT5
EIF4G2 NUP58 HERC4 EEPD1 FXR1 TMCC1 PCCA SERPINE1 OSBPL3 CDKAL1 TRA2B PTPN12 ITCH HSPD1 MED13L ZNF638 BACE2 ASAP2 ARHGAP26 MARK3 IPO7 SFPQ HELZ FHIP1A ZFP36L1

Decreased expression (100):
NKD1 GAPDH TMSB10 RPL35A RPS6 MT2A RPS19 RPS3 RPL19 RPL32 RPL12 AOPEP RPL36A RPL23 RPL11 ITPR2 RPLP1 RPL34 RPS8 RPL31 RPL38 RPLP2 HSPA5 RPS29 RPL9
HSP90B1 RPL5 RACK1 RPL13A RPS11 RPS4X FTL SEC61G PCLO ENO1 SLC25A5 RPS13 RPS24 SNTB1 PROX1 EIF2S2 SYK RPS27A RPL8 RPL36 SYT1 SOX4 ACTN4 RPL35 RRBP1
RASSF6 RPL26 RPS21 RPS23 ST13 RPS14 RPL7A UQCRB MYL12A EEF2 HNRNPH1 RPS25 UBB LOC102724023 BMP5 NFE2L2 RPL37 RPS27 RPS16 SLC38A1 RPL18 TPT1 IER3 RPL4 RPS5
RHOBTB3 RPS15 RPL28 COLGALT2 OXR1 GARS1 ACTG1 NUDT4 EIF3H MT1X SPATA13 PLCB1 CTDSPL TGFBR2 TNS3 COXFA4 ATP5F1E FOXP1 H1-0 RPL7 RPL37A EGR1 IGF2R STARD7 RAD21

Gene list: Entecavir (monohydrate)_SW480
Entecavir (monohydrate) perturbation in SW480 cell line (Tahoe Therapeutics)
